BRD-K54067509
Homo sapiens, Harmonizome dataset LINCS L1000 CMAP Chemical Perturbation Consensus Signatures

Set type: small molecule perturbation
Association: gene-small molecule associations by differential expression of gene following small molecule perturbation
Measurement: gene expression by L1000 assay

Increased expression (36):
SYNGR3, KLK11, KDELR2, CDC42, ISG15, VGLL4, SNX10, PLBD1, CORO7, HS2ST1, OAS2, TGFBR3, TFF3, PPM1E, TBC1D31, EEF1A1, ABCA3, RLN1, CHFR, MX1, TCTA, VWF, TYRP1, NAMPT, SLC45A2,
ARAP2, PDCL, FMOD, ZNF556, THBS4, NEFH, PPP3R1, PMEL, ZBTB16, RPS27, OASL

Decreased expression (41):
- ZDHHC6 (zDHHC palmitoyltransferase 6)
- PAICS (phosphoribosylaminoimidazole carboxylase and phosphoribosylaminoimidazolesuccinocarboxamide synthase)
- FCRL2 (Fc receptor like 2)
- CD44 (CD44 molecule (IN blood group))
- GMPR2 (guanosine monophosphate reductase 2)
- BTBD3 (BTB domain containing 3)
- WNT5A (Wnt family member 5A)
- TBP (TATA-box binding protein)
- TUBGCP2 (tubulin gamma complex component 2)
- STUB1 (STIP1 homology and U-box containing protein 1)
- BTG2 (BTG anti-proliferation factor 2)
- MARCHF6 (membrane associated ring-CH-type finger 6)
- PRKAG2 (protein kinase AMP-activated non-catalytic subunit gamma 2)
- PLAU (plasminogen activator, urokinase)
- TRPA1 (transient receptor potential cation channel subfamily A member 1)
- CNR2 (cannabinoid receptor 2)
- KMO (kynurenine 3-monooxygenase)
- CP (ceruloplasmin)
- RAP1GDS1 (Rap1 GTPase-GDP dissociation stimulator 1)
- PKP2 (plakophilin 2)
- IL2RG (interleukin 2 receptor subunit gamma)
- MEF2C (myocyte enhancer factor 2C)
- METTL13 (methyltransferase 13, eEF1A N-terminus and K55)
- IMPDH2 (inosine monophosphate dehydrogenase 2)
- CCT4 (chaperonin containing TCP1 subunit 4)
- COL4A6 (collagen type IV alpha 6 chain)
- GRM2 (glutamate metabotropic receptor 2)
- UBE3C (ubiquitin protein ligase E3C)
- APEX1 (apurinic/apyrimidinic endodeoxyribonuclease 1)
- METTL17 (methyltransferase like 17)
- HBE1 (hemoglobin subunit epsilon 1)
- GRIN2A (glutamate ionotropic receptor NMDA type subunit 2A)
- TMEM53 (transmembrane protein 53)
- SV2A (synaptic vesicle glycoprotein 2A)
- WDR55 (WD repeat domain 55)
- ATXN10 (ataxin 10)
- CNGA1 (cyclic nucleotide gated channel subunit alpha 1)
- TIAL1 (TIA1 cytotoxic granule associated RNA binding protein like 1)
- NOX1 (NADPH oxidase 1)
- CAMK1G (calcium/calmodulin dependent protein kinase IG)
- EDRF1 (erythroid differentiation regulatory factor 1)
